CRCGN008_HEPG2_24H:H23
Homo sapiens, Harmonizome dataset Carcinogenome Chemical Perturbation Carcinogenicity Signatures

(2's,6r,7r,z)-7-hydroxy-3',6,7,14-tetramethyl-2,9-dioxa-14-azaspiro[bicyclo[9.5.1]heptadec[11]ene-4,2'-oxirane]-3,8,17-trione 1.25 um perturbation at 24 h in HEPG2 (Carcinogenome)

Set type: small molecule perturbation
Association: gene-small molecule perturbation associations by differential expression of gene following small molecule perturbation
Measurement: gene expression by L1000 assay

Increased expression (39):
- P4HTM (prolyl 4-hydroxylase, transmembrane)
- INPP4B (inositol polyphosphate-4-phosphatase type II B)
- SQOR (sulfide quinone oxidoreductase)
- C2CD2 (C2 calcium dependent domain containing 2)
- HERC6 (HECT and RLD domain containing E3 ubiquitin protein ligase family member 6)
- RPL39L (ribosomal protein L39 like)
- E2F2 (E2F transcription factor 2)
- PRR15L (proline rich 15 like)
- HOXA10 (homeobox A10)
- EGF (epidermal growth factor)
- SNAP25 (synaptosome associated protein 25)
- PMM2 (phosphomannomutase 2)
- MAP7 (microtubule associated protein 7)
- CHN1 (chimerin 1)
- PEX11A (peroxisomal biogenesis factor 11 alpha)
- IKBKE (inhibitor of nuclear factor kappa B kinase subunit epsilon)
- VGLL4 (vestigial like family member 4)
- EPHA3 (EPH receptor A3)
- RRS1 (regulator of ribosome synthesis 1)
- MAPKAPK5 (MAPK activated protein kinase 5)
- S100A8 (S100 calcium binding protein A8)
- ECM1 (extracellular matrix protein 1)
- HOXA10-HOXA9 (HOXA10-HOXA9 readthrough)
- PRELID3B (PRELI domain containing 3B)
- KRT4 (keratin 4)
- CCDC85B (coiled-coil domain containing 85B)
- DDX60 (DExD/H-box helicase 60)
- NKX2-5 (NK2 homeobox 5)
- HAND2 (heart and neural crest derivatives expressed 2)
- AFF4 (ALF transcription elongation factor 4)
- CRNKL1 (crooked neck pre-mRNA splicing factor 1)
- TRIP10 (thyroid hormone receptor interactor 10)
- STK10 (serine/threonine kinase 10)
- CSDC2 (cold shock domain containing C2)
- NPDC1 (neural proliferation, differentiation and control 1)
- TMPRSS11E (transmembrane serine protease 11E)
- CALB1 (calbindin 1)
- BZW2 (basic leucine zipper and W2 domains 2)
- ACOX2 (acyl-CoA oxidase 2)

Decreased expression (29):
CCDC86, CCNB2, ANKRD10, OXA1L, MRPS2, CASP7, IARS2, NGRN, ALDH1A1, LSM5, HSPA8, PRPF19, ICAM3, RGS2, MEN1, ANO10, UCP2, PAAF1, ODR4, DDB1, HSPBAP1, AHNAK, PPP1R26, WARS1, MARCHF8,
ANAPC2, MAP1LC3C, PAEP, PRPF4
